Organism: Homo sapiens
Source: Enrichr library RNAseq Automatic GEO Signatures Human
Set type: genes differentially expressed between conditions of a GEO RNA-seq study

Up-regulated or higher (250):
ABHD12B, AC104534.3, AC109829.2, ACAT2, ACO1, ACTB, ADGRL2, AHNAK, AHNAK2, AHSA1, AKAP12, ANKRD52, ANXA10, APAF1, APOL2, ARL4C, ATP5MF, ATP8B3, AXIN2, BMP4, BMP5, CACYBP, CALM1, CALM3, CALR,
CAP1, CASP7, CAVIN1, CCDC117, CCNE1, CCNE2, CCT3, CCT5, CCT7, CLSPN, CNTNAP3, COL17A1, CPA4, CPOX, CRYZ, CSRNP3, CTD-2311M21.2, DDHD1, DDX24, DDX60, DDX60L, DENND5B, DHCR24, DHX9, DIRAS3,
DKK1, DNAJA1, DNMT1, DYRK3, ECI2, EIF2AK2, EIF4A3, EMP3, EPHA4, ERCC6L, ESCO2, ETV1, FAM111B, FDFT1, FDPS, FEN1, FERMT2, FGFBP1, FKBP4, FZD4, GABRP, GABRQ, GINS2, GJA1, GNE,
GPR15, GRIK4, GSTO1, HAS2, HDAC1, HERC6, HHLA1, HMCES, HMGCS1, HSP90AA1, HSP90AB1, HSPA1B, HSPA8, HSPE1, HSPH1, HTR7, ID3, IDI1, IFI27, IFI44, IFI6, IFIT1, IFIT3, IFITM3, IFT25,
IGF2BP3, INSIG1, IQGAP2, IRF9, ITGB4, ITGB8, JCAD, JMJD6, KATNAL1, KPNA2, KRR1, KRT20, LPCAT1, LRRK1, MANF, MAP1A, MBNL1, MCM10, MCM2, MCM3, MCM4, MCM6, MDGA1, MLEC, MSH2,
MSH6, MSRB3, MSX1, MTAP, MYBPH, MYH10, MYL6, NDE1, NEBL, NLRP2, NR2F1, NR2F2, NR4A2, NR5A2, NRBP1, OAS1, OAS3, PAF1, PALLD, PARP9, PBX1, PCNA, PDCL3, PDE4D, PEAK1,
PGAM1, PGM1, PKM, POP1, PPME1, PPP2R5D, PRAME, PRDX1, PRDX6, PRPS1, PSMB4, PSMC1P1, PSMC2, PSMC3, PSMC4, PSMD1, PSMD13, PSMD2, PSME2, PTTG1, QRICH1, RAB8A, RASSF8, RECQL, RIGI,
RIMS2, RP11-240B13.2, RP11-417L14.1, RP11-64B16.2, RP5-850E9.3, RPA1, RPA2, RTTN, S100A10, S100A4, SAMD5, SAMD9, SAMHD1, SCGB3A2, SCN3A, SCN9A, SDHA, SEC24D, SEMA3A, SEMA3C, SESN3, SESTD1, SFR1, SHCBP1, SKIDA1,
SKP2, SLC16A6, SLC44A3-AS1, SLC4A7, SLK, SOD1, SP110, SPOCK3, SQLE, SRGAP1, STARD9, STAT1, STAT2, STIP1, STMN3, STN1, SYNM, SYTL2, TANK, TDRD7, TENM3, TGFB2, THRB, TIMM50, TLN1,
TMPO, TOP1, TPM4, TPRG1L, TPTEP1, TRERF1, TRIB2, TRIM21, TTLL7, TUBA1B, TUBB, UBB, UBTF, UNC13A, UTRN, VCAN, VCP, WLS, WNT16, XRCC4, XRCC6, ZC3HAV1, ZEB1, ZIC2, ZNF488

Down-regulated or lower (249):
SLC35F5, SMAD3, LCN2, EFNB2, ABCA12, LMO4, SGMS1, EHF, ARHGAP26, KLF6, ATF3, MKX, OR2A9P, TRHDE, RUNX2, PCDH7, ITGB5, LYRM1, CDK6, CPE, CLIP4, JUN, RNF43, SOX4, DDIT4,
AGPAT5, ACSL5, RHOBTB3, TGFA, ARRDC3, NT5C2, CEBPB, TIMM9, GDF15, TRIM2, ZBED3, MAL2, SLC35F2, SH3D19, ZMYM5, CLDN7, MTUS1, DSC3, FGD6, KLF9, ASAP2, PLEKHG1, SKIL, MYO5B, SYT1,
MPP7, SLC3A2, PIK3R1, SESN2, STAMBPL1, CEMIP, GJB2, INSIG2, ADGRF1, EPCAM, MBP, TSPAN5, NR1D2, GALNT3, SLC38A2, SLC1A3, IRAG1, PTPDC1, ANO1, SH3BGRL2, MAP2, ASNS, PARD6B, WWC2, EREG,
TNFRSF10B, ATXN1, ZC3H8, CCNB1IP1, ERN1, RBCK1, TJP2, MAP1B, ATP8B1, SLC38A1, XPOT, MALT1, SMURF2, CDC42EP3, ARHGAP42, CRIM1, PLOD2, SLC7A11, EPAS1, DUSP5, TMEM200A, AHR, ZNF711, AFAP1, GRHL2,
NABP1, TSC22D3, PALM2AKAP2, SPX, ZBTB10, TC2N, FRAS1, SYDE2, DSC2, ALDH1A3, KLRC4-KLRK1, TSC22D1, ITGA2, LURAP1L, KLK6, KLRC2, SIPA1L2, GPR87, AP000769.1, PPP1R14C, ARAP2, DDIT3, MTHFD2, AJUBA, TRNP1,
ANKRD29, NIBAN1, SLX4IP, UPP1, TUBE1, IFRD1, KLF5, GADD45A, PRKCH, SLC7A1, ETS1, IRF2BP2, SERPINA3, SOX9, ABLIM1, GRB10, CFAP97, HS3ST1, SSH1, LMO7, MYC, FAM241A, TRIB3, CDH1, RND3,
FOXQ1, ANXA3, CHML, IER3, SAV1, CAMK2D, ZFAND1, NRIP1, ZSCAN12, MAN1A1, JAG1, GPT2, GTPBP2, INPP4B, LAMA3, PDLIM1, AREG, IL20RB, CD24, PHACTR2, STC2, MET, ARRDC4, KLRK1, SLC35F3,
MEF2C, GALNT7, HKDC1, ATP9A, MICAL2, TMEM268, LIMA1, PAWR, F3, ZNF608, PYROXD1, VEGFA, CEBPG, FYN, SNTB1, ODAD2, SATB1, SLC7A5, ZFP36L1, GRIN2B, LHFPL2, DUSP6, TSEN15, BTC, ZNF91,
LONRF1, SLC30A1, RB1CC1, MAMDC2, DRD1, GLIS3, HOXA9, TGFBR2, MARCKS, EMP1, ZNF704, PSAT1, SH3YL1, ZC3H6, PMAIP1, LRATD2, FAM107B, AP1S3, BTG1, MYO1E, FRMD5, QKI, CCDC9B, LRAT, SLC22A15,
KRT80, S100A14, RAB31, PARP8, RBP1, SLFN5, ESRP1, VEZT, HOXB9, NFIL3, CRYBG1, HES1, TRPV6, SHROOM3, COBLL1, CCN1, TEAD1, PSD3, CLIC4, EGR1, PLCB4, STK39, PRKG2, SYNE2

Gene list: Arid1A Impairs Enhancer-Mediated Hct116 Rna-Seq GSE71511 1
Study: GSE71511
